A549 SODIUM PHENYLBUTYRATE 10NM 24H
Homo sapiens, Enrichr library Sciplex Drug Perturbation Signatures 2025

Set type: genes differentially expressed after treatment with a drug or compound
Resource: https://jaspar.elixir.no/

Up-regulated or higher (499):
CLMN, GEN1, SEC31A, FAT1, CASP2, ARHGAP24, CNTN1, TLK1, CSRP1, SMG1, UTP20, ZMYND8, NONO, RPS15, KRT8, HSP90B1, UNC93B1, AKR1C3, SAMD4A, CDK12, RPL29, ARMC8, PFN1, TPT1, KHSRP,
ARL4C, RC3H2, KANSL1, NSRP1, ECD, RPL4, PDCD6IP, BCAP31, TCEA1, KANTR, GCN1, SUPT6H, ANXA2, CCNK, TUBB, RPLP0, ZMIZ1, LDHA, SLC35F3, HPCAL1, SKAP2, RAB33B, TRIP11, NT5DC1, SAFB,
ASXL1, NUP62, VCP, DSTN, NEB, CCDC14, HNRNPR, RNF121, PRG2, UBL4A, AAK1, RPL37A, RCC1, YWHAE, S100A11, ZER1, KMT2C, TBC1D9B, DGKD, SH2D4A, PITPNM2, KYNU, DNMBP, XRCC5, CCT3,
RANBP2, RPS7, NFE2L2, SSRP1, RPL18, CCAR1, DKK1, ZFP36L1, LGALS3BP, TANGO6, GCLC, RPL32, FGD4, CCNI, CHN1, MDM2, ZBTB4, PRDX1, SIL1, SLC7A11, AARS1, LIN9, EFL1, UBE3A, USP14,
SOS1, FAM222B, AGPS, RNF19A, KDM5B, CENPB, CLOCK, GCLM, EIF4A1, SPATS2, DCBLD2, EMP2, CLTC, PDE10A, CAPRIN1, GPRC5A, RPLP1, PUM2, RPL15, RPS28, UNC45A, MARK2, STRBP, CHD6, CA12,
CLPTM1, NRDC, GDI2, PMPCB, LRP10, ALDH3A2, BMP1, NOL10, DLG1, SQLE, EEF1B2, CD81, SNX29, TNPO2, XRN1, QSER1, HDGF, RBBP7, EEF2, ITGB1, RACK1, ZNF121, NCKAP5, MAP3K2, SLC39A6,
RPL14, GFRA1, WDR82, UACA, NKAIN3, XXYLT1, RPS3, CALR, DSPP, BRWD1, PRPSAP2, ANKRD11, PPP3CA, ACTR1A, GAPDH, RPS23, ARPC2, HSPA5, DSTYK, ZNF367, COPS3, PRRC2A, SFTPA2, EIF4G1, HDAC2,
TMEM41B, ZZEF1, METTL8, SLC7A6, CDKAL1, HERC2, INVS, VMP1, ADNP, TGOLN2, LCOR, BFAR, LTN1, CEP20, EEF1A2, CLASRP, FMN1, GNAQ, PCM1, ZSWIM6, ITGAV, PRRC2C, CUEDC1, SEMA3C, FTH1,
PTBP3, RPS11, RAD51B, RPL23A, SGCD, TMSB10, MIA3, ATP2B1, RPTOR, RPL31, EP400, KIAA0319L, DGKZ, UBAC2, AKAP13, PRPF38B, BSG, PKN2, ADAM15, LIN52, CBR1, KHDRBS1, BRAT1, DSCAM, ABCC1,
CREB1, ASCC3, ZFHX3, FLII, CLDN2, PLEC, SCMH1, UQCRH, HELZ, ARHGEF2, GNAS, BRD2, NCOR2, CMIP, RPS6, POLR2L, IQGAP2, GOLGA1, UPF2, RTN4, FADS2, USP34, PPP2R2D, MSN, PTMS,
CPPED1, PIGM, NAT8, ENAH, CNIH1, POLR3A, ASAP1, MAPK8, IDS, IGF2BP1, POLE, CCT7, CHD9, BUD23, NR3C1, GGNBP2, BUD31, VDAC1, MRPL48, RNF213, KIDINS220, IARS1, NPTN, BCKDHB, PDS5B,
NFE2L1, ABCC4, RPL8, LRRFIP1, TCERG1, ACAP2, RHOT1, ABLIM1, MYADM, MYO1E, FAM234A, CAP1, CAMTA1, ZNF148, SCYL2, PAFAH1B3, ATP5F1B, UBAP2L, DCLK2, SIK2, CCDC6, AKR1B10, CEACAM6, ZBTB38, KARS1,
AHNAK2, TK1, ENOSF1, CTCF, CALM1, GPBP1, GRSF1, USP32, MGST3, AHCTF1, EIF3H, PNPT1, SERPINB9, CDK5RAP2, ANKRD13D, AKR1C2, PPP2R5E, PSMD2, JAK1, HACD2, NDUFS4, SLC12A2, ACTN4, PIGN, HM13,
YME1L1, SRSF11, KRCC1, DHRS3, METTL15, RPS14, TBC1D5, VPS45, LEPROT, SYTL2, TFDP2, SEL1L, KIAA0319, WDR45B, MAST2, FTL, DIAPH1, RPS8, TSC22D1, KIAA1549, SPTAN1, PDIA6, RPS2, DHX8, YWHAG,
MDM4, HSP90AA1, FBXO17, WDHD1, AKR1C1, RPL36, RPS18, KATNBL1, ATAD2B, DOCK7, NUDCD3, G6PC3, YIPF4, PCDHB16, MARCKS, DAG1, SETD5, RPS15A, MACROH2A1, MLEC, ASPH, STXBP1, ADAR, FNBP4, S100A10,
DLST, PSMD6, KRT19, TARBP1, SFT2D2, BASP1, LIMS1, OS9, MYL6, VAMP2, MAML2, PRPF3, RABEP1, ARF1, SLC23A1, SYCP2, DSG2, TSPAN4, NF1, LRP1B, H3-3B, FBXL17, BBS9, METTL2A, ATP6AP1,
UBE2Z, UBTF, TPR, MDN1, PRKCA, MPP3, HNRNPUL1, ITM2B, ABTB3, NRIP1, SSR2, TUFM, PRDX5, MIER1, BPTF, FLNB, ABHD2, ZNRF1, LDHB, KRT18, DHX15, NAA25, PRR11, HEATR1, RPL38,
MRPL13, SRPK2, ADAM10, UQCRC1, SCARB1, HCFC1, BCAS4, MRPL41, STIP1, STEAP3, NRCAM, ZMPSTE24, ATG101, GFOD1, PDIA4, PVR, CHLSN, TUSC3, PKM, EFTUD2, TIMM10, TOB1, OSGIN2, DYNC1H1, TRIM24,
ARHGAP21, WIPF2, TEX9, VCAN, CD9, HMGA1, TSR1, CCND1, HACD3, CDYL, SF3A3, NUP155, DTNB, ACTG1, PTGES2, GSTP1, YWHAZ, HNRNPU, CYP4F3, ATP6V0E1, ZC3H7A, PFKP, ALDH3A1, LARP1, PSMC4,
MBOAT7, ZNF678, EIF5, RPS16, VPS13B, TTC17, ARL6IP5, KCTD3, NAP1L1, TMBIM6, KPNB1, TSKU, GATA3, SIGMAR1, PHF14, HSPB1, RPL28, MRPS5, RHOBTB1, TUT4, JPT1, MRPS27, RPL12, DNAJC1

Down-regulated or lower (500):
KIAA0232, MUC5AC, ANKMY2, BCAR3, FCGBP, ARID4A, NAV3, SNAPC3, LONP2, TUBGCP3, DMXL2, STAT3, MTA3, MIB1, STIM1, MYO5C, RPRD2, DARS1, CAND1, ATXN10, FAM168A, UBE2K, SNX13, PTK2, PLAUR,
ELP3, PHC3, PDIA5, TENT4A, NR6A1, CYFIP1, TACC1, GGA2, ASRGL1, TACC2, ABCC2, COL4A3, GOLM2, SMG6, ANKFY1, TXN2, ACER3, AP2B1, IARS2, UBE2O, PDE4B, RNF111, UTP6, MPG, SRPK1,
CLTA, CYRIB, SPPL3, LETMD1, SSR1, ARHGAP5, PRKCSH, TNPO3, TGFBI, SNRNP200, KANK1, GPATCH1, KDM2A, RHPN2, TNRC6B, BTBD9, RNF216, ARHGAP11B, TMEM178B, RBM47, DUSP4, UBE2D2, ZNF609, FARP2, MAP2K5,
NEDD4L, COMMD1, WNT7B, FGD6, LUC7L3, RBPMS, RBBP8, SLC30A9, SHANK2, SEZ6L2, NPEPPS, MAGI3, ELOF1, GALNT10, WDR35, THSD4, ATXN1, BMPR1B, MICU2, TNPO1, SMG9, GIPC1, RALY, WDR20, ZNF592,
SBNO1, MUSK, SSH2, SPPL2B, RAI14, NOSTRIN, NRG1, FAM107B, DENND4C, AKT3, PTPRF, ITGA3, MTUS1, DIS3L2, RBM39, PDE6D, N4BP2L2, SLC7A5, RIC8B, TTC28, PTCD3, RANBP17, ARL15, GRAMD1A, GNS,
RAD23B, ALPK2, C1RL, REPS1, EPB41L1, ANKRD27, VSIG10, GPATCH8, HIPK2, ALDH7A1, VDAC2, IRS2, COMMD10, PLCB4, VPS72, WWP2, DDX6, SNX4, NLK, PRRC2B, CYSTM1, LPP, WAC, TASP1, SREBF2,
FBXL20, BIRC6, BCLAF3, MINK1, SQSTM1, FGB, CSGALNACT1, SCFD2, PTPRM, MLPH, GDNF, TPM2, NFATC3, EHBP1, HP1BP3, PHGDH, NCOR1, DNAH14, ZC3H18, RBPJ, HECW1, ITGB1BP1, VRK1, CRY1, THEM4,
SLC22A3, HUWE1, USP3, SCN8A, UBAP1, PDE4D, FILIP1, DNAJC16, UGDH, CACNA1D, PCF11, MAPK6, GFPT1, SCD, ATOSA, UBE2D3, POFUT3, YEATS2, ATAD2, MEF2A, ATXN2, LRMDA, NEO1, TARS1, NOCT,
SH3PXD2A, DENND5A, CD44, HIPK3, UTRN, CSE1L, SYT1, TCF25, AKAP12, USP48, ARFGEF3, PLCB1, CCSER2, BCAS3, PIKFYVE, SYAP1, CNTNAP3B, TMEM248, TRIM9, MEIS3, MARK4, ZYG11B, ZFAND6, IGF2BP2, PLOD2,
LPGAT1, CEP128, POC1B, NIPA1, AFF1, FAM161A, COL4A4, ARHGEF28, OSBPL10, PLPP3, HS2ST1, PSIP1, YWHAQ, MARCHF6, PDZD8, ELMO1, GRAMD1B, MYO1D, ETNK1, ARFGEF2, CUL4B, TMC5, SPRED2, HSD17B11, TPD52,
AMIGO2, LARP1B, RAB3GAP1, ARL5B, CP, ELF3, MYO9A, GATAD2A, PITPNA, WDR12, TRAPPC9, MTCL1, RORA, GMDS, HJURP, PON2, CLIP2, RBFOX3, WWOX, COQ10B, MCU, USP36, ENSA, RPS6KB1, TXNRD1,
EIF4B, AP1G1, CLNS1A, NVL, PPP6R3, ZNF146, KLHL5, PDE7B, LRP12, GOLGA4, ATP6V1A, COMT, SENP6, PCDH9, TMEM182, DBF4B, MCM8, HACD1, PTPN4, MRTFB, FOXP1, RB1CC1, MACROD2, SLC9A7, IKBIP,
CELF1, STX8, NFKB1, WWTR1, PLCE1, SERINC5, TPD52L1, AGPAT3, RCOR1, APP, POLG2, SLC25A12, ABCB7, OGA, GIGYF2, GCNT2, TRPM7, USP8, SMG5, PDCD4, MLLT6, CDC42BPA, FGG, PCLO, ADD3,
BAIAP2L1, WDR43, SH3D19, RAPGEF1, CD46, DENND1A, CENPP, FAM193A, RNF4, TBC1D8, CYP24A1, KIF1B, GRB2, SEC23B, NAMPT, RNF24, EXOC6B, LGR4, CRYBG3, XRN2, CSTPP1, ERRFI1, PICALM, CBFB, PRKD2,
SEPTIN6, CCDC125, ROCK2, WAPL, COBLL1, SEC23A, ANKS1A, MUC5B, JMJD1C, WWP1, EYA4, RAB6A, UBN2, CAPNS1, RAB35, MYO6, CRIM1, PBX1, BTAF1, PARD3B, AK1, NEIL3, PLEKHA7, GLIS3, MAPKAPK5,
CARMIL1, METTL16, VTI1A, ZNF644, PLPP1, RAB3B, SUCLG2, HIP1, ABHD12, TSLIG1, WRN, RIOK3, THSD7A, FBXO46, FOSL1, USP24, GPCPD1, NUAK1, DOCK5, LHFPL2, KIFC3, SLC38A9, HMMR, PPP5C, RUFY1,
WDR7, CYB5B, TAX1BP1, NUP160, CHD1, PARD3, MTERF4, WDPCP, CDKL5, STRN3, TRIP12, PTGR1, VARS1, STAG2, GRK3, GBE1, DIAPH2, NFX1, EGLN1, SLMAP, TBC1D22A, ANK3, SH3RF1, NUFIP2, CCDC91,
SERPINE1, AFF4, NTN4, PPM1B, SRC, PAQR5, CTSD, CDK13, FCHSD2, PPARG, EZR, CTPS2, NUCKS1, NMT1, PLEKHA5, ABCC3, GOLGA2, SFXN5, PSD3, GOSR1, TRIO, ETF1, AQR, ZFAND3, MKLN1,
TMEM181, LAMB1, KIF23, PCNX2, GTF2IRD2B, FARS2, ZNRF3, SH3PXD2B, CUX1, SPAG9, MLLT3, HEATR5A, MPHOSPH9, CCT4, NINL, NFAT5, GABRA5, ALDH18A1, C2CD3, PDE1A, FAM120A, LPAR1, CPEB4, CLIP1, PACSIN2,
GSR, NIPBL, TPM4, NOSIP, ARID4B, CEP78, NCOA2, TAF15, EVI5, KCNJ14, CKAP5, LIMCH1, CNOT4, HIF1A, DAPK1, SCN9A, PDE8A, NHSL1, EIF3A, NECTIN2, ACACA, LRBA, SPTBN1, SVIL, AGAP1
